Organism: Homo sapiens
Source: Harmonizome dataset Tahoe Therapeutics Tahoe 100M Perturbation Atlas
Set type: drug perturbation
Association: gene-drug perturbation associations by differential expression of gene following drug perturbation
Measurement: gene expression by RNA-seq

Increased expression (100):
NAMPT, HIF1A, PRRC2C, MAP4K4, VEGFA, RICTOR, RNF145, MYH9, AHR, EPS8, RBPJ, MCTP2, FTH1, MT2A, ZNF292, BHLHE40, WAC, COPA, TNIP1, GPCPD1, TMEM156, MKI67, EEF2, OGA, FNDC3B,
HUWE1, NUP58, SMAD3, FAT1, PTK2, RACK1, PPP2R2A, RAD21, CAB39, PABPC1, GOLGA4, P4HB, NEK7, HELZ, TXNRD1, UBR5, UGCG, KTN1, TRIO, GALNT2, FNBP1, UBA6, OSMR, CD109, APP,
MAP3K2, TENT2, PELO, ARID4B, CANX, ARHGEF12, PUM2, DHX15, FLNA, B2M, NRP1, ATP2B4, ZFAND3, FAM13A, TPM3, HNRNPA1, ELL2, RAB8B, SEPTIN7, MNAT1, SUPT5H, CALR, KMT2C, P4HA1, KMT2E,
PNISR, ANKRD11, HNRNPU, NRIP1, BNIP3, RAD23B, RUNX2, B4GALT5, HDGF, YBX1, CD44, SPAG9, PNN, SMG7, DCBLD2, EIF3E, PTPN12, TFG, ZC3H11A, RTN4, SPTBN1, PSMD14, MARCHF6, LUC7L3, CDC73

Decreased expression (100):
- NRG1 (neuregulin 1)
- FN1 (fibronectin 1)
- CYP1B1 (cytochrome P450 family 1 subfamily B member 1)
- HSPA5 (heat shock protein family A (Hsp70) member 5)
- HMGA2 (high mobility group AT-hook 2)
- INTS6 (integrator complex subunit 6)
- GAPDH (glyceraldehyde-3-phosphate dehydrogenase)
- SQSTM1 (sequestosome 1)
- ZSWIM6 (zinc finger SWIM-type containing 6)
- TPT1 (tumor protein, translationally-controlled 1)
- VCL (vinculin)
- SLC5A3 (solute carrier family 5 member 3)
- HSP90AA1 (heat shock protein 90 alpha family class A member 1)
- LOC102724023 (glutamine amidotransferase class 1 domain containing 3B)
- AEBP2 (AE binding protein 2)
- EGR1 (early growth response 1)
- IER3 (immediate early response 3)
- LRRC23 (leucine rich repeat containing 23)
- KCNMA1 (potassium calcium-activated channel subfamily M alpha 1)
- IFI27 (interferon alpha inducible protein 27)
- PDE4D (phosphodiesterase 4D)
- PTMA (prothymosin alpha)
- SEMA4A (semaphorin 4A)
- TMSB10 (thymosin beta 10)
- ACTG1 (actin gamma 1)
- CADM1 (cell adhesion molecule 1)
- MRPS6 (mitochondrial ribosomal protein S6)
- HLA-B (major histocompatibility complex, class I, B)
- ZFP36L1 (ZFP36 like 1 zinc finger CCCH-type)
- FOS (Fos proto-oncogene, AP-1 transcription factor subunit)
- RPS24 (ribosomal protein S24)
- RABGEF1 (RAB guanine nucleotide exchange factor 1)
- AHRR (aryl hydrocarbon receptor repressor)
- S100A6 (S100 calcium binding protein A6)
- FTL (ferritin light chain)
- DUSP6 (dual specificity phosphatase 6)
- SERPINE2 (serpin family E member 2)
- RAI14 (retinoic acid induced 14)
- PTGS2 (prostaglandin-endoperoxide synthase 2)
- MCL1 (MCL1 apoptosis regulator, BCL2 family member)
- ATP1B1 (ATPase Na+/K+ transporting subunit beta 1)
- FOSB (FosB proto-oncogene, AP-1 transcription factor subunit)
- ZBTB20 (zinc finger and BTB domain containing 20)
- STC2 (stanniocalcin 2)
- ERRFI1 (ERBB receptor feedback inhibitor 1)
- SOX4 (SRY-box transcription factor 4)
- SPDYA (speedy/RINGO cell cycle regulator family member A)
- PALLD (palladin, cytoskeletal associated protein)
- AKAP12 (A-kinase anchoring protein 12)
- IRF2BP2 (interferon regulatory factor 2 binding protein 2)
- EFNA5 (ephrin A5)
- CD55 (CD55 molecule (Cromer blood group))
- IMMP2L (inner mitochondrial membrane peptidase subunit 2)
- LIMCH1 (LIM and calponin homology domains 1)
- SYT1 (synaptotagmin 1)
- RPL31 (ribosomal protein L31)
- LOX (lysyl oxidase)
- PLCB1 (phospholipase C beta 1)
- IGFBP3 (insulin like growth factor binding protein 3)
- CCDC138 (coiled-coil domain containing 138)
- BLZF1 (basic leucine zipper nuclear factor 1)
- CUX1 (cut like homeobox 1)
- SLC35F3 (solute carrier family 35 member F3)
- CTSD (cathepsin D)
- SCFD2 (sec1 family domain containing 2)
- TAS2R14 (taste 2 receptor member 14)
- UGDH (UDP-glucose 6-dehydrogenase)
- EXT1 (exostosin glycosyltransferase 1)
- DNAJA1 (DnaJ heat shock protein family (Hsp40) member A1)
- DNAJB1 (DnaJ heat shock protein family (Hsp40) member B1)
- TENM4 (teneurin transmembrane protein 4)
- TFPI2 (tissue factor pathway inhibitor 2)
- PRKCA (protein kinase C alpha)
- PITPNC1 (phosphatidylinositol transfer protein cytoplasmic 1)
- TBC1D8 (TBC1 domain family member 8)
- FBN1 (fibrillin 1)
- TMSB4X (thymosin beta 4 X-linked)
- SOX5 (SRY-box transcription factor 5)
- IFI6 (interferon alpha inducible protein 6)
- NFE2L2 (NFE2 like bZIP transcription factor 2)
- HSP90B1 (heat shock protein 90 beta family member 1)
- VIM (vimentin)
- MYO1E (myosin IE)
- TUFT1 (tuftelin 1)
- POU2F2 (POU class 2 homeobox 2)
- SLC38A2 (solute carrier family 38 member 2)
- CDK13 (cyclin dependent kinase 13)
- BICD1 (BICD cargo adaptor 1)
- CRK (CRK proto-oncogene, adaptor protein)
- HSPH1 (heat shock protein family H (Hsp110) member 1)
- CLIP2 (CAP-Gly domain containing linker protein 2)
- PARP14 (poly(ADP-ribose) polymerase family member 14)
- NXN (nucleoredoxin)
- HLA-A (major histocompatibility complex, class I, A)
- UBC (ubiquitin C)
- ARF4 (ARF GTPase 4)
- EXOC4 (exocyst complex component 4)
- TM4SF1 (transmembrane 4 L six family member 1)
- CLIC4 (CLIC family member 4)
- IGFBP5 (insulin like growth factor binding protein 5)

Set: Cyclosporin A_SW 900
Cyclosporin A perturbation in SW 900 cell line (Tahoe Therapeutics)
